Organism: Homo sapiens
Source: Enrichr library LINCS L1000 Chem Pert
Set type: genes differentially expressed after treatment with a drug or compound
Resource: https://clue.io/

Up-regulated or higher (88):
ACD, ACTG1, ADH5, AP1S1, ARHGEF3, ARID4B, ASRGL1, ATF2, ATP1B1, ATP2A3, BEX4, C5, CAPN10, CBLL1, CCL25, CDH3, CEBPZ, CEP76, CGA, COCH, COLQ, CPD, CYP2E1, DKFZP434A062, DNMT1,
DSG2, FBXO9, FUBP1, GJB3, GYS1, HLF, HNRNPA3, HUNK, HUS1, IFNA14, IGHM, IL12A, IL22RA1, IPPK, ITGA4, JPT2, KAT8, KDM4A, LARP4, MAGOHB, MDN1, MEAK7, MICALL1, MNAT1, NOTCH1,
NPRL3, NPTN, NR0B1, NR0B2, NR3C1, NRIP3, NSUN5P1, PATJ, PLA2G2E, PLCE1, PLSCR2, PLXDC1, PMEPA1, PPFIBP2, PRNP, PROS1, PTK2B, RFPL2, RFX1, RGS9, RNASEH2A, RPA2, SFRP1, SIGLEC8, SLC27A3,
SLC29A1, SLC30A10, SPICE1, TAPBPL, TBC1D1, TCTN1, TDRD3, TLCD3A, TRIM13, UBQLN2, VCL, YIPF1, YME1L1

Down-regulated or lower (64):
- ADAMTS2 (ADAM metallopeptidase with thrombospondin type 1 motif 2)
- AIMP2 (aminoacyl tRNA synthetase complex interacting multifunctional protein 2)
- ANKRD36BP2 (ankyrin repeat domain 36B pseudogene 2)
- ARHGAP25 (Rho GTPase activating protein 25)
- ASAP3 (ArfGAP with SH3 domain, ankyrin repeat and PH domain 3)
- ASGR1 (asialoglycoprotein receptor 1)
- ATF4 (activating transcription factor 4)
- ATF7IP (activating transcription factor 7 interacting protein)
- ATP6V0C (ATPase H+ transporting V0 subunit c)
- ATXN7L1 (ataxin 7 like 1)
- BABAM2 (BRISC and BRCA1 A complex member 2)
- BCAT1 (branched chain amino acid transaminase 1)
- C6orf62 (chromosome 6 open reading frame 62)
- CACNA1I (calcium voltage-gated channel subunit alpha1 I)
- CACNB1 (calcium voltage-gated channel auxiliary subunit beta 1)
- CASKIN2 (CASK interacting protein 2)
- CCL18 (C-C motif chemokine ligand 18)
- CENPM (centromere protein M)
- CIB2 (calcium and integrin binding family member 2)
- COL10A1 (collagen type X alpha 1 chain)
- COL11A1 (collagen type XI alpha 1 chain)
- COPE (coat protein complex I subunit epsilon)
- CPNE6 (copine 6)
- CPS1-IT1 (CPS1 intronic transcript 1)
- CREBBP (CREB binding lysine acetyltransferase)
- CREBZF (CREB/ATF bZIP transcription factor)
- DEPDC1 (DEP domain containing 1)
- DLGAP1 (DLG associated protein 1)
- DRAM1 (DNA damage regulated autophagy modulator 1)
- DYNLL1 (dynein light chain LC8-type 1)
- EED (embryonic ectoderm development)
- FBLN1 (fibulin 1)
- GCAT (glycine C-acetyltransferase)
- GNA15 (G protein subunit alpha 15)
- GP2 (glycoprotein 2)
- GPAA1 (glycosylphosphatidylinositol anchor attachment 1)
- HCG4B (HLA complex group 4B)
- HCN2 (hyperpolarization activated cyclic nucleotide gated potassium and sodium channel 2)
- HLA-DMA (major histocompatibility complex, class II, DM alpha)
- IFNA2 (interferon alpha 2)
- INPP1 (inositol polyphosphate-1-phosphatase)
- JMJD6 (jumonji domain containing 6, arginine demethylase and lysine hydroxylase)
- MTERF3 (mitochondrial transcription termination factor 3)
- MYDGF (myeloid derived growth factor)
- PLCB3 (phospholipase C beta 3)
- PNLIPRP2 (pancreatic lipase related protein 2 (gene/pseudogene))
- PRKACA (protein kinase cAMP-activated catalytic subunit alpha)
- PTPN6 (protein tyrosine phosphatase non-receptor type 6)
- QTGAL (queuosine-tRNA galactosyltransferase)
- RETREG2 (reticulophagy regulator family member 2)
- SOX4 (SRY-box transcription factor 4)
- TOR1A (torsin family 1 member A)
- ZNF783 (zinc finger protein 783)
- ZNF79 (zinc finger protein 79)
- ZNF821 (zinc finger protein 821)
- ZNF91 (zinc finger protein 91)
- ZNHIT2 (zinc finger HIT-type containing 2)
- ZNHIT6 (zinc finger HIT-type containing 6)
- ZPBP (zona pellucida binding protein)
- ZRSR2 (zinc finger CCCH-type, RNA binding motif and serine/arginine rich 2)
- ZSCAN12 (zinc finger and SCAN domain containing 12)
- ZSCAN16 (zinc finger and SCAN domain containing 16)
- ZYX (zyxin)
- ZZEF1 (zinc finger ZZ-type and EF-hand domain containing 1)

Gene list: CPC006 HCC15 6H-perhexiline maleate-10.0
